# ZSCAN30

Organism: Homo sapiens
Source: CM4AI KOLF21J CRISPRi Gene Perturbation Atlas, Harmonizome

Up-regulated genes (233):
ASTE1, CD34, EPX, HLA-DQA2, ZNF433, RSPO3, UGT2B15, ST6GALNAC1, TECRL, RHOT1, CCDC171, SPHK1, HAO2, GPR21, FOXN4, ZNF408, SERTM2, MTTP, SPMAP2L, WDR48, C11orf58, WT1, KRT81, GSG1L2, TEKT5,
RHOXF2, ADAD2, HBM, RELN, CEP97, OR2A42, TBKBP1, CCL27, MRGPRX2, ARHGEF38, LMX1A, NXT2, ISX, CLEC2B, OPALIN, DYNLT5, SAP30BP, MESP1, MMRN2, BDKRB2, MAPK11, FOLR1, GALR2, CSF3R, ACVR1B,
CCDC83, NIM1K, ADAMTSL4, KL, MT1A, TAS2R5, ATP13A4, XTBD1, C1GALT1C1L, CDC25A, PDE1B, LRRN4CL, BEND2, TRAT1, ELOVL1, ROPN1, EXOC3, RUFY3, ATP13A5, MON1A, ZNF461, EMX1, TMEM25, TMEM213, SLC4A9,
NCALD, VPS52, JAKMIP1, GPR78, ZNF234, PTPRN2, TAS2R19, WRAP73, TMED6, RTN4RL1, SIRAL2, CHRFAM7A, GSTA2, C1QTNF9, PRSS36, CD160, LDHAL6B, SOSTDC1, C1orf146, IL5, ENSA, TNFSF10, KCNC2, UTS2R, CFAP45,
HLA-DOB, ITGB2, FCN3, H4C1, UBE2D1, GNMT, CHRNA6, RPS6KB2, ZNF337, SPINK13, ABCD2, BSPH1, RASA3, FLRT3, CSNK2A3, TBX20, MSX1, EIF2S3, ANKRD62, TAL1, ABHD15, ZFP92, UTS2, TBX3, SP6,
OPTC, KLK7, KLRF1, ITGAL, COX8C, GFRAL, OOSP3, APLN, NWD2, NPY2R, ZNF492, TDRD6, DCAF4L1, CATSPER3, H3C13, PEAK1, ADH1A, PAX5, PTH2, AMMECR1L, C5AR2, PM20D1, TDRD15, HSD17B13, SEPTIN1,
CAPN3, SOX21, AFG2B, PLA2G4D, PGR, WNT3A, UGT2A1, PGA3, NUDT18, SLC22A25, FAM117B, RFWD3, FAM107A, PNMA8B, LST1, CPLX1, SLC11A1, EPHA8, GUCY1A1, EFCAB3, TOMM20L, PLA2G4E, ALDH1A1, GCSAML, HPDL,
GPR37L1, OR11A1, SYT10, OXER1, CFHR1, LY6G6F, OR14A2, LRRC14B, NOTCH2NLB, ASB4, TTPA, PLA2G2C, SFTPB, MDFIC2, GSTT2B, NIPBL, SPINK4, RNF228, PDE6C, AFG3L2, PAX3, UPB1, CFAP97D1, NPTX1, ASB6,
CLEC4D, OR1B1, MS4A15, DNAAF19, SAA4, MLC1, KCTD10, PRDM13, CYP2C19, MAB21L2, CCN5, GCOM1, TRIM22, TFF2, OR56B2, OR13A1, TFAP2B, CIBAR2, TBC1D3I, PPP1R3C, TCF19, ACKR1, EBLN1, H1-6, MAL,
C11orf86, DRD3, PSD2, CLDN22, RGS11, PNMA5, KLHL41, FAM25G
